Organism: Mus musculus
Source: Enrichr library SysMyo Muscle Gene Sets
Set type: genes differentially expressed in disease samples or models against controls
Resource: http://sys-myo.rhcloud.com/

Up-regulated or higher (159):
2310043M15Rik, Aars1, Ablim3, Actn3, Adgrg1, Adss1, Afap1l1, Agmat, Aif1l, Ankrd2, Arpp21, Asns, Atf4, Atf5, Atp1a2, Atp1b1, Atp2a1, Atp2a2, Atp6v0b, Avpi1, Bag2, Baiap2l1, Bcl6, Bhlhe40, Bin1,
Bysl, Cacna1s, Calml4, Casq1, Cav3, Cdkn1c, Chac1, Chid1, Chrng, Ckm, Coprs, Cox6a2, Cox8b, Creld1, Crym, Csrp3, Ctxn3, Cyc1, Ddx39a, Dusp14, E2f2, Ecsit, Egln3, Eif4ebp1, Eno3,
F2, Fgf21, Fgfbp1, Filip1, Fn3k, Foxn4, Fsaf1, Galnt6, Gamt, Garem1, Gars1, Gprc5c, Gpt2, Gys1, Herpud1, Hes6, Hrc, Iars1, Igfbp3, Inppl1, Itga7, Jph2, Klf10, Klhl30, Klhl40,
Lsp1, Lzts1, Marchf11, Mars1, Mb, Mcrip2, Mgll, Mpi, Mss51, Mthfd2, Mttp, Myl4, Mymx, Myom2, Myoz2, Nars1, Ndrg4, Nfil3, Nme4, Nmrk2, Noct, Npm3-ps1, Nrap, Nup93, Otog,
Pacsin3, Pcx, Pdlim3, Pfkm, Pgm5, Phgdh, Plaat3, Plpp1, Plpp7, Popdc2, Porcn, Ppfia4, Prag1, Prepl, Prr3, Psat1, Psph, Ptgds, Ptprf, Rassf7, Rccd1, Reep1, Rhobtb2, Rpl14, Rrad,
Sars1, Scrib, Scx, Sdhb, Sema3g, Shmt2, Slc2a6, Slc3a2, Slc4a3, Slc7a5, Smim22, Smyd1, Spats2, Srpk3, Styxl2, Suox, Syt12, Tas1r1, Tead4, Tmem158, Tmem182, Tmem62, Tnfaip3, Tnni2, Tnnt1,
Trib3, Trim63, Tuba4a, Tubb6, Txlnb, Uqcc2, Usp2, Vamp5, Yars1

Gene set: MGS1019 Murine C2C12 myotube 24h diff v 12h diff GSE16992
Study: GSE16992
